Organism: Homo sapiens
Source: Harmonizome dataset NIBR DRUG-seq U2OS MoA Box Gene Expression Profiles
Set type: drug perturbation
Association: gene-drug perturbation associations by differential expression of gene following drug perturbation
Measurement: gene expression by RNA-seq

Increased expression (126):
- RPLP2 (ribosomal protein lateral stalk subunit P2)
- KISS1 (KiSS-1 metastasis suppressor)
- TRAP1 (TNF receptor associated protein 1)
- LSM7 (LSM7 homolog, U6 small nuclear RNA and mRNA degradation associated)
- ATP6V0B (ATPase H+ transporting V0 subunit b)
- CDC20 (cell division cycle 20)
- RPL18A (ribosomal protein L18a)
- COX8A (cytochrome c oxidase subunit 8A)
- RPS5 (ribosomal protein S5)
- MYL2 (myosin light chain 2)
- TGM2 (transglutaminase 2)
- FAU (FAU ubiquitin like and ribosomal protein S30 fusion)
- HDAC5 (histone deacetylase 5)
- HMGA1 (high mobility group AT-hook 1)
- SNRPD2 (small nuclear ribonucleoprotein D2 polypeptide)
- C19orf33 (chromosome 19 open reading frame 33)
- MVP (major vault protein)
- NDUFA11 (NADH:ubiquinone oxidoreductase subunit A11)
- SSR4 (signal sequence receptor subunit 4)
- KRT81 (keratin 81)
- CHRNA2 (cholinergic receptor nicotinic alpha 2 subunit)
- CALR (calreticulin)
- TIMP1 (TIMP metallopeptidase inhibitor 1)
- GAPDH (glyceraldehyde-3-phosphate dehydrogenase)
- FES (FES proto-oncogene, tyrosine kinase)
- GUK1 (guanylate kinase 1)
- ID3 (inhibitor of DNA binding 3)
- RHOG (ras homolog family member G)
- RPS15 (ribosomal protein S15)
- IFITM3 (interferon induced transmembrane protein 3)
- PSMB3 (proteasome 20S subunit beta 3)
- CRYAB (crystallin alpha B)
- RPS9 (ribosomal protein S9)
- PHPT1 (phosphohistidine phosphatase 1)
- RPL28 (ribosomal protein L28)
- SCARA3 (scavenger receptor class A member 3)
- ALPL (alkaline phosphatase, biomineralization associated)
- CSNK2B (casein kinase 2 beta)
- LINC02762 (long independently transcribed non-coding RNA 2762)
- COX6B1 (cytochrome c oxidase subunit 6B1)
- KRT18 (keratin 18)
- APRT (adenine phosphoribosyltransferase)
- SCN11A (sodium voltage-gated channel alpha subunit 11)
- ROMO1 (reactive oxygen species modulator 1)
- SAA2 (serum amyloid A2)
- PPP1R14B (protein phosphatase 1 regulatory inhibitor subunit 14B)
- EIF5AL1 (eukaryotic translation initiation factor 5A like 1)
- RPLP1 (ribosomal protein lateral stalk subunit P1)
- RHOC (ras homolog family member C)
- YIF1A (Yip1 interacting factor homolog A, membrane trafficking protein)
- LRRC75A (leucine rich repeat containing 75A)
- CDC37 (cell division cycle 37, HSP90 cochaperone)
- RPL37A (ribosomal protein L37a)
- LAMTOR1 (late endosomal/lysosomal adaptor, MAPK and MTOR activator 1)
- AGTRAP (angiotensin II receptor associated protein)
- NDUFA3 (NADH:ubiquinone oxidoreductase subunit A3)
- ZNRD2 (zinc ribbon domain containing 2)
- UBA52 (ubiquitin A-52 residue ribosomal protein fusion product 1)
- MRPL30 (mitochondrial ribosomal protein L30)
- PTP4A3 (protein tyrosine phosphatase 4A3)
- NME1 (NME/NM23 nucleoside diphosphate kinase 1)
- SYTL3 (synaptotagmin like 3)
- SCAND1 (SCAN domain containing 1)
- TNNI3 (troponin I3, cardiac type)
- MFGE8 (milk fat globule EGF and factor V/VIII domain containing)
- LGALS1 (galectin 1)
- UQCR11 (ubiquinol-cytochrome c reductase, complex III subunit XI)
- FUOM (fucose mutarotase)
- SCO2 (synthesis of cytochrome C oxidase 2)
- NDUFB10 (NADH:ubiquinone oxidoreductase subunit B10)
- NT5C (5', 3'-nucleotidase, cytosolic)
- C12orf57 (chromosome 12 open reading frame 57)
- VPS28 (VPS28 subunit of ESCRT-I)
- ARL2 (ARF like GTPase 2)
- QTRT1 (queuine tRNA-ribosyltransferase catalytic subunit 1)
- IL18 (interleukin 18)
- S100A9 (S100 calcium binding protein A9)
- DPM3 (dolichyl-phosphate mannosyltransferase subunit 3, regulatory)
- LGALS3BP (galectin 3 binding protein)
- ATOX1 (antioxidant 1 copper chaperone)
- DNPH1 (2'-deoxynucleoside 5'-phosphate N-hydrolase 1)
- ATP5ME (ATP synthase membrane subunit e)
- FIBCD1 (fibrinogen C domain containing 1)
- COX5B (cytochrome c oxidase subunit 5B)
- RPS3 (ribosomal protein S3)
- MFSD2B (MFSD2 lysolipid transporter B, sphingolipid)
- TIMM17B (translocase of inner mitochondrial membrane 17B)
- ZNHIT1 (zinc finger HIT-type containing 1)
- TSPAN4 (tetraspanin 4)
- ARPC4-TTLL3 (ARPC4-TTLL3 readthrough)
- GSDMD (gasdermin D)
- MICOS13 (mitochondrial contact site and cristae organizing system subunit 13)
- TMEM256 (transmembrane protein 256)
- MMP14 (matrix metallopeptidase 14)
- RRP9 (ribosomal RNA processing 9, U3 small nucleolar RNA binding protein)
- EXOSC4 (exosome component 4)
- UBC (ubiquitin C)
- RFNG (RFNG O-fucosylpeptide 3-beta-N-acetylglucosaminyltransferase)
- FST (follistatin)
- PES1 (pescadillo ribosomal biogenesis factor 1)
- CIB1 (calcium and integrin binding 1)
- IFNGR2 (interferon gamma receptor 2)
- C6orf15 (chromosome 6 open reading frame 15)
- NEDD8 (NEDD8 ubiquitin like modifier)
- PHC2 (polyhomeotic homolog 2)
- RPL35 (ribosomal protein L35)
- TIMM13 (translocase of inner mitochondrial membrane 13)
- GPS1 (G protein pathway suppressor 1)
- NR4A1 (nuclear receptor subfamily 4 group A member 1)
- IL4I1 (interleukin 4 induced 1)
- OBSL1 (obscurin like cytoskeletal adaptor 1)
- STX10 (syntaxin 10)
- GALE (UDP-galactose-4-epimerase)
- NDUFV1 (NADH:ubiquinone oxidoreductase core subunit V1)
- LMNA (lamin A/C)
- RPL15 (ribosomal protein L15)
- RPL30 (ribosomal protein L30)
- ITGB5 (integrin subunit beta 5)
- PLAUR (plasminogen activator, urokinase receptor)
- RNF145 (ring finger protein 145)
- HRNR (hornerin)
- CCND3 (cyclin D3)
- TM4SF1 (transmembrane 4 L six family member 1)
- FKBP1A (FKBP prolyl isomerase 1A)
- POLR2L (RNA polymerase II, I and III subunit L)
- RPS27 (ribosomal protein S27)

Decreased expression (101):
DHRS2 HNRNPA2B1 S100A10 ABHD6 POTEF MAGED1 TPM1 MEPCE TMSB4X HSPA1A HNRNPD MAGEA3 CLU HLA-B SPARC HNRNPC HSPA8 PPP6R3 TXNL4A ELAVL1 SMIM10L1 NDN SLC25A21 RRM2 ESYT1
TARDBP EIF4G2 CYCS SMURF1 AARD TBC1D31 ISCA1 RBM28 HNRNPM IFT57 MTHFD2 HNRNPAB TCF12 EEF1A1 LSM14B NR2F2 TADA3 KPNB1 ARF6 PGM1 YBX3 CISD2 MXI1 AKT3 YME1L1
ANXA2 CALB2 PRAME CTNNA1 DNAJA1 GLIPR2 MCUR1 CKAP2L ADI1 PCBP1 ITGB1BP1 RAN MED10 CCND2 EIF1 SCCPDH CPA4 PRR3 DNAJC5 NABP2 TMED10 MRPL9 SNRPB2 NDRG1 SYNRG
AP4M1 TFDP1 YWHAZ URI1 INTS7 FTL STMN1 PCMT1 UBAP2L ANAPC7 FEN1 COL1A1 KAZN MARCKSL1 SNAPC1 HERC1 VPS8 ARL6IP5 XPO1 MAGEF1 MYH10 DNAJC9 PSAT1 CENPF ZNF850
TAF11

Gene list: BD-93-AM31_10uM
Dose=10uM, Veliparib targeting PARP1, PARP2 (Novartis, 11960529)
Link: https://pubchem.ncbi.nlm.nih.gov/compound/11960529
